Set: CRCGN014_HEPG2_24H:P06
Species: Homo sapiens
Database: Harmonizome dataset Carcinogenome Chemical Perturbation Carcinogenicity Signatures
Description: isobutyraldehyde 40.8 um perturbation at 24 h in HEPG2 (Carcinogenome)
Set type: small molecule perturbation
Association: gene-small molecule perturbation associations by differential expression of gene following small molecule perturbation
Measurement: gene expression by L1000 assay

Increased expression (17):
- E2F2 (E2F transcription factor 2)
- LCN2 (lipocalin 2)
- RPP38 (ribonuclease P/MRP subunit p38)
- EGF (epidermal growth factor)
- SQOR (sulfide quinone oxidoreductase)
- C2CD2 (C2 calcium dependent domain containing 2)
- EPHB2 (EPH receptor B2)
- UBQLN2 (ubiquilin 2)
- HOXA10 (homeobox A10)
- GSTZ1 (glutathione S-transferase zeta 1)
- PMM2 (phosphomannomutase 2)
- USP6NL (USP6 N-terminal like)
- ZNF559-ZNF177 (ZNF559-ZNF177 readthrough)
- CHN1 (chimerin 1)
- SATB1 (SATB homeobox 1)
- MCM10 (minichromosome maintenance 10 replication initiation factor)
- CERK (ceramide kinase)

Decreased expression (9):
NT5DC2, CCNB2, GNAS, TARBP1, TLCD3A, DERA, TLR4, EIF4A2, TRPS1
